Gene set: CUL7
Organism: Homo sapiens
Source: Harmonizome dataset CM4AI KOLF21J CRISPRi Gene Perturbation Atlas
Set type: gene perturbation
Association: gene-gene perturbation associations by differential expression of gene A following perturbation of gene B
Measurement: gene expression by RNA-seq
cullin 7. The protein encoded by this gene is a component of an E3 ubiquitin-protein ligase complex. The encoded protein interacts with TP53, CUL9, and FBXW8 proteins. Defects in this gene are a cause of 3M syndrome type 1 (3M1). Two transcript variants encoding different isoforms have been found for this gene. [provided by RefSeq, Dec 2009] (NCBI Entrez Gene Database, 9820)

Increased expression (188):
GUCA1C FABP1 DPEP2 CNTNAP4 MYBPC1 SSMEM1 OPRL1 SLC20A2 GIMAP2 SCGB3A1 PLIN1 BTN1A1 MEP1A FAM187B FOLR1 ABCC9 CD5 ZACN GPR52 SLC46A2 SP7 SGK3 CRYGC BHMT2 ARHGAP36
MRPL27 ETV2 CHRNA10 FGF7 PCDHGA11 TREML1 SHE AURKAIP1 THRSP RPL3L CTDP1 KCNE2 CPB1 CLEC5A ACVRL1 OCSTAMP RBP4 ACKR5 NCBP3 NFIX CD300LF PNLIPRP2 RD3 RSPH4A APOBEC3A
OR1C1 SLURP2 MSANTD5 CALHM5 FAM240C EXOC1L LINC02268 C1orf232 TMA7B SPEM2 CCDC190 CCDC187 FCMR GATA2 SCRT2 CLIP4 ZBTB16 IRF5 UBAP1 OASL OAS1 LIPJ C1orf162 ADGRG1 MYH13
LTK PCDHGC4 NPIPB8 GPR85 C6 EXOC3L4 KLRF1 SLC9A3 GRXCR1 TFAP2A HHATL DEFB107B S100Z PTGIR CDHR5 TBC1D10A TBC1D10C SLC32A1 WFDC5 AQP7 AQP8 UBFD1 ZNF132 OXGR1 C18orf63
LCNL1 LCT KLHL1 THTPA POM121 ST6GAL1 AKNAD1 C8A TAAR1 LY96 AMN CTSS BCL2L15 GOLGA8J ALPP GCNT3 EGR3 FBXO47 HKDC1 SLC11A1 CLEC4D MAB21L1 CCDC27 CCL17 KCNN4
HELT HRCT1 BCL2A1 TMEM52B CHAT TRPM8 CLCNKB CCDC166 THEM5 SLC34A3 TEX36 OR10G3 ADAM29 SSX3 SSX1 OXER1 MYOZ2 NLRP9 CD22 NEUROD1 MS4A12 POTEI C9orf50 PRSS54 C9orf57
PCDHGB5 CPZ OARD1 LRRC32 SUN3 POU3F3 MBOAT4 PRR15L GOT2 ATP2B2 SLC25A23 CD48 OSR2 RDH10 PSMB5 PSME1 TRAF7 MEIG1 PCDHGA7 CFAP206 PTPN12 POLR3K ZP3 ZFTA SNAI1
STAM2 DZANK1 CNBP SMG9 RHOXF1 TLX2 RHOF YLPM1 MPG MAPK7 TNS2 MTX3 AAMP

Decreased expression (92):
- H2BC8 (H2B clustered histone 8)
- DSC2 (desmocollin 2)
- CCDC167 (coiled-coil domain containing 167)
- F2RL2 (coagulation factor II thrombin receptor like 2)
- TMEM61 (transmembrane protein 61)
- SLC25A20 (solute carrier family 25 member 20)
- AMIGO1 (adhesion molecule with Ig like domain 1)
- PCGF5 (polycomb group ring finger 5)
- BMX (BMX non-receptor tyrosine kinase)
- TAX1BP1 (Tax1 binding protein 1)
- BDNF (brain derived neurotrophic factor)
- GALM (galactose mutarotase)
- NLRP7 (NLR family pyrin domain containing 7)
- TLCD2 (TLC domain containing 2)
- MAPK8IP2 (mitogen-activated protein kinase 8 interacting protein 2)
- DNAJC7 (DnaJ heat shock protein family (Hsp40) member C7)
- SLC35D3 (solute carrier family 35 member D3)
- WDR17 (WD repeat domain 17)
- HLA-DMB (major histocompatibility complex, class II, DM beta)
- OPTN (optineurin)
- TMEM255A (transmembrane protein 255A)
- SRGAP3 (SLIT-ROBO Rho GTPase activating protein 3)
- EBPL (EBP like)
- PAK1IP1 (PAK1 interacting protein 1)
- FAM234A (family with sequence similarity 234 member A)
- H3-7 (H3.7 histone (putative))
- IL37 (interleukin 37)
- STYXL2 (serine/threonine/tyrosine interacting like 2)
- OSGIN1 (oxidative stress induced growth inhibitor 1)
- ODAPH (odontogenesis associated phosphoprotein)
- DLL4 (delta like canonical Notch ligand 4)
- SOWAHB (sosondowah ankyrin repeat domain family member B)
- AANAT (aralkylamine N-acetyltransferase)
- CD68 (CD68 molecule)
- TMPRSS6 (transmembrane serine protease 6)
- PCP4L1 (Purkinje cell protein 4 like 1)
- PDILT (protein disulfide isomerase like, testis expressed)
- OR2B6 (olfactory receptor family 2 subfamily B member 6)
- EIF3CL (eukaryotic translation initiation factor 3 subunit C like)
- GFI1B (growth factor independent 1B transcriptional repressor)
- NOG (noggin)
- DES (desmin)
- RASGEF1A (RasGEF domain family member 1A)
- TMPPE (transmembrane protein with metallophosphoesterase domain)
- PRH1 (proline rich protein HaeIII subfamily 1)
- EVI2A (ecotropic viral integration site 2A)
- THBD (thrombomodulin)
- ZNF114 (zinc finger protein 114)
- PHF2 (PHD finger protein 2)
- CUL7 (cullin 7)
- ARHGEF7 (Rho guanine nucleotide exchange factor 7)
- CRYGD (crystallin gamma D)
- RNF150 (ring finger protein 150)
- LAMC1 (laminin subunit gamma 1)
- CPNE9 (copine family member 9)
- EPB41L2 (erythrocyte membrane protein band 4.1 like 2)
- RGS5 (regulator of G protein signaling 5)
- CXCL12 (C-X-C motif chemokine ligand 12)
- BMPER (BMP binding endothelial regulator)
- CCDC18 (coiled-coil domain containing 18)
- ACTRT3 (actin related protein T3)
- TVP23B (trans-golgi network vesicle protein 23 homolog B)
- SEC14L4 (SEC14 like lipid binding 4)
- CHML (CHM like Rab escort protein)
- TMOD1 (tropomodulin 1)
- JMJD1C (jumonji domain containing 1C)
- ATF1 (activating transcription factor 1)
- UBQLN1 (ubiquilin 1)
- TOB2 (transducer of ERBB2, 2)
- ARMCX1 (armadillo repeat containing X-linked 1)
- LONP1 (lon peptidase 1, mitochondrial)
- ACER2 (alkaline ceramidase 2)
- FAM120C (family with sequence similarity 120 member C)
- CSRNP1 (cysteine and serine rich nuclear protein 1)
- IL18BP (interleukin 18 binding protein)
- SMARCA1 (SNF2 related chromatin remodeling ATPase 1)
- PALS2 (protein associated with LIN7 2, MAGUK p55 family member)
- CMTR2 (cap methyltransferase 2)
- SPC24 (SPC24 component of NDC80 kinetochore complex)
- AQP11 (aquaporin 11)
- MECP2 (methyl-CpG binding protein 2)
- MMP3 (matrix metallopeptidase 3)
- RHOD (ras homolog family member D)
- TLR5 (toll like receptor 5)
- QPCT (glutaminyl-peptide cyclotransferase)
- PLN (phospholamban)
- ABO (ABO, alpha 1-3-N-acetylgalactosaminyltransferase and alpha 1-3-galactosyltransferase)
- PXDC1 (PX domain containing 1)
- SLC9D1 (solute carrier family 9 member D1)
- CNKSR3 (CNKSR family member 3)
- ABI2 (abl interactor 2)
- EPRS1 (glutamyl-prolyl-tRNA synthetase 1)
